P2RY12 knockdown 96h HEPG2
Homo sapiens, Enrichr library L1000 Kinase and GPCR Perturbations

Set type: genes differentially expressed after knockdown, knockout, mutation or overexpression of the named gene
Resource: https://clue.io/

Up-regulated or higher (300):
BCKDK PWP2 ONECUT1 PARP2 PRICKLE3 LSAMP LMTK2 PLXNA1 PDS5A EDN2 LSM7 PMS2P5 BASP1 PNMT BICRA P2RX3 PPP4R4 WDCP UBXN2B F10 LLPH CPN1 GDF15 ADRB1 TBC1D5
TAOK2 HCK MAZ FH OR2H1 RBM4 NDUFAF5 EIF3M TJP3 TLX2 DARS2 GSTM4 CREBZF LOC100507424 NEUROG3 GEMIN6 PRCC CELA2A IRF8 FN3KRP MCM3AP-AS1 P2RX2 ACHE KIF25-AS1 UBE2O
LHX2 CD14 ANKRD53 THRA EXOSC2 OSBPL7 MTRF1 CPT2 BMP8B DCAF8 SERPINA10 SCAP DGKI GSTZ1 ACSM5 PPP3CA MGAT5 IRF2BP1 KHDRBS3 ZNF518A ABCF2 CARTPT PDX1 YIPF4 RSL1D1
DESI1 URB1 CEACAM1 HNF1A ARFGAP1 PACS1 NDUFV1 JTB NECTIN1 HDGFL3 FAM215A NEUROG1 IGKC RAPGEF2 KPNA1 MIS18A TAT GRINA XYLB GOLGA2P5 ZNF764 PRR14L H1-4 EEF1AKMT2 OSGEP
IRX4 GCAT ME2 NHERF2 SLCO1B1 ACAA2 IFNGR2 MYL9 BRD7 SF3A2 UNKL ZNF304 KISS1 FUT4 SMA4 ARNT GTF2E1 ENTPD4 NOP16 GADD45GIP1 PPP4R2 PSME3IP1 CEP63 WARS2 ACTMAP
NR2F6 KRT8 ACSL1 SLC1A4 CRNKL1 NME6 REST ORM1 CEBPZ SLC25A22 CDK19 KCNQ1DN F11 AFG2B STRN4 ZNF24 CYP2A7P1 CYP2B6 XRCC4 USP13 ADNP HERC2 FBXO4 NGB FOXD2
SMAD2 NCAN MSH3 RBFA GFER CNNM4 PTPRJ DDX49 TAPBP TRIM26 RAD52 UBA5 PPM1F ITPKA PMS2P2 MT3 ZNF580 SLC30A9 SRF NOL3 FKRP YTHDF1 PKLR IL15RA IL10
FBXW11 GPR88 SLC12A4 EXOSC1 MRPS12 GCKR APOE XAB2 GLMN ST8SIA1 MAP4K4 DNALI1 NOL10 SMUG1 DCAF4 SNCG SF1 FLJ13224 SMC5 TXNL4A ARHGAP4 BAAT BIN3-IT1 SMAD4 MACIR
FADS1 CCDC134 TRBV10-2 LRRC3 EPB41L5 CACNB1 H3-4 MSI1 SLC66A3 TBCA RAP1GDS1 AAMDC CNTFR ADAR RC3H2 OTUD4 TBC1D22B ACOT9 NSMCE4A USP21 MYCN CYP2J2 SLC67A2 PPRC1 SAMD14
SKI ABCA6 FRAT1 NFKB2 ABCC3 NPR3 SMR3A PIAS2 SPATA1 OR10H1 MYOM2 TMEM74B NDUFB7 LIMS3 MAOB SLC9A6 PHF24 USP36 DCLRE1C RPL17 MCAT GRIK1 KLHL28 IRF2 FKBP1A
PPARA DENND5B RAB2A LOC390940 KLHL12 DDT CDHR5 P2RY6 APC BCL2L11 TRH CRACDL ATP2B3 BCOR ATR GPR45 SF3B2 HERC1 TRAT1 TLX3 DDX5 PRKAR2A DHRS12 ZNF205-AS1 SLC26A1
MYH7 MATK DPF1 TATDN2 GPT THSD7A SCN1B CCAR2 INPP4A MBD1 NOC4L SLC52A1 HNF4A SLC6A13 ACOX1 CKM LOC440792 SCARB2 SPIDR POU3F3 CNNM1 LMAN2 RBBP9 MTSS1 SIGLEC8

Down-regulated or lower (300):
A2M, ABHD11, ACAD10, ACTN4, ADAM17, ADAM2, ADPRM, ADRB2, AKAP4, ANKRD7, APEX1, APOBEC1, ARHGEF12, ARHGEF15, ASIC2, ASIP, ATP6V1F, BFSP1, BRF1, BTG4, BTN1A1, BTN2A3P, C13ORF41, C3orf18, CA5B,
CAPN11, CASP8, CATSPERG, CATSPERZ, CCDC33, CCDC70, CCNT1, CCRL2, CD207, CDC27, CERT1, CETN1, CHAF1B, CHCHD3, CHST8, CIC, CLCN6, CNR2, COL19A1, COPS4, COPS6, CRBN, CRYBG2, CSTF2, CT55,
CTAGE11P, CTDSP1, CTNNA1, CTNNA3, CYLC1, CYLC2, CYP2A6, CYP2A7, DDAH1, DDIT3, DDX39A, DDX4, DNAI1, DNAJC22, DOCK5, DRD3, DRG1, DUOX2, EFR3B, ELK4, ELP4, EML1, EPO, EPPK1, ERCC3,
ESPL1, F2RL3, FAAP100, FABP2, FAM186A, FCN1, FOXE1, FOXN3-AS2, FRS3, FSHR, GALNT14, GCM1, GCN1, GINS4, GLP1R, GLP2R, GMEB1, GNAS, GNL3LP1, GNLY, GPATCH8, GPR171, GRN, GSC2, GSG1,
GSTA3, GTF2A2, GYPA, GYPB, H2BC13, HFE, HIP1R, HK2, HMGXB4, HOXA1, HOXB6, HOXD9, HS3ST3B1, HTR4, HUNK, HYDIN, IFNA17, IFNA4, IFNA6, IFT140, IGF2R, IGH, IGSF3, IK, IL36RN,
INSL6, IQCB1, ITGA10, IVL, KANSL2, KCND3, KRT18, KRT19P2, KRT32, KRT36, KRTAP5-9, LDHAL6B, LILRA4, LINC02249, LINC03124, LOC100130741, LOC145678, LOC400084, LOC57399, LRP2, LYZL6, MAG, MAN1A2, MAPK10, MAPK8IP3,
MEPE, MFN1, MFSD6, MPL, MRPL57, MS4A5, MT4, MUSK, MYOZ3, N4BP2L1, NAA11, NAB1, NDUFA9, NFIX, NIN, NLGN1, NMBR, NOCT, NTAQ1, NTSR1, NUDT2, NUDT7, NXN, OPRM1, OR12D2,
OR1A1, OR1G1, OR2J3, OR2S2, OR5I1, OR7E36P, OSBPL10, OXT, P2RY13, PAGR1, PAK1, PAX3, PDE11A, PDE4D, PDLIM3, PGP, PIAS1, PITPNM1, PIWIL1, PLEKHO2, POLR3C, POSTN, POT1, POU2F1, PPP1R12A,
PRAMEF11, PRPH2, PRPS1L1, PRY, PSMA2, PSMD6, PUM2, RAB3B, RAP1GAP2, RARB, RBM19, RBP3, RNF185, RNF2, RPL23, RPL34, RPL4, RPS20, RPS3, RRS1, S1PR5, SART3, SCGB1D2, SCNN1G, SDC4,
SEC22A, SELP, SENP7, SHCBP1L, SHTN1, SLC11A2, SLC25A10, SLC25A42, SLC26A3, SLC39A1, SLC6A20, SLC6A5, SLC8B1, SLC9A5, SLURP1, SMAD9, SMARCD1, SP4, SPINK5, SPINT3, SPON2, SPSB1, SSH3, SSX3, STAMBPL1,
STK38, STUB1, SYN3, TACR2, TBC1D29P, TBC1D2B, TCP10L3, TEX13B, TFDP3, TGFBI, TGS1, THOC2, TIAM2, TINF2, TMPRSS4, TNFSF12, TOMM70, TPD52L1, TPPP, TRAPPC8, TRAV8-3, TRHR, TTC22, TUB, TUFM,
UBE3A, UBQLN3, UCKL1, ULK4, USH1C, USPL1, WASHC4, WNT16, XCR1, XPNPEP3, ZBP1, ZBTB14, ZFR2, ZNF16, ZNF165, ZNF207, ZNF273, ZNF324B, ZNF365, ZNF385D, ZNF506, ZNF510, ZNF613, ZNF750, ZSCAN32
